Organism: Homo sapiens
Source: Harmonizome dataset LINCS L1000 CMAP Signatures of Differentially Expressed Genes for Small Molecules
Set type: small molecule perturbation
Association: gene-small molecule associations by differential expression of gene following small molecule perturbation
Measurement: gene expression by L1000 assay

Increased expression (14):
- BHLHE40 (basic helix-loop-helix family member e40)
- CHIC2 (cysteine rich hydrophobic domain 2)
- COCH (cochlin)
- EFNA1 (ephrin A1)
- FADS1 (fatty acid desaturase 1)
- HSPA13 (heat shock protein family A (Hsp70) member 13)
- INSIG1 (insulin induced gene 1)
- LDLR (low density lipoprotein receptor)
- MAP1LC3B (microtubule associated protein 1 light chain 3 beta)
- PCK2 (phosphoenolpyruvate carboxykinase 2, mitochondrial)
- SCD (stearoyl-CoA desaturase)
- TRIB3 (tribbles pseudokinase 3)
- TSC22D3 (TSC22 domain family member 3)
- VCAN (versican)

Decreased expression (5):
- BEX3 (brain expressed X-linked 3)
- CCND1 (cyclin D1)
- TMEM14A (transmembrane protein 14A)
- CLU (clusterin)
- DKK1 (dickkopf Wnt signaling pathway inhibitor 1)

Gene list: BRD-A18763547_-666_A375_6.0_h_10.0_um
